Loperamide (hydrochloride)_RPMI-7951
Homo sapiens, Harmonizome dataset Tahoe Therapeutics Tahoe 100M Perturbation Atlas

Loperamide (hydrochloride) perturbation in RPMI-7951 cell line (Tahoe Therapeutics)

Set type: drug perturbation
Association: gene-drug perturbation associations by differential expression of gene following drug perturbation
Measurement: gene expression by RNA-seq

Increased expression (100):
HSPA5, HSP90AB1, HSP90B1, PGK1, ZNF292, ERO1A, GOLGA4, KDM3A, XPO1, CXCL8, UBR5, CANX, CALM2, FAM13A, ATP13A3, GARS1, HNRNPU, CD109, HELZ, NPM1, PPP1R15A, HMGB2, RLF, MEF2A, CDC73,
ERRFI1, HNRNPA2B1, BHLHE40, BNIP3, CENPF, SRP54, PSMD14, LDHA, HILPDA, FXR1, HIF1A, SERINC1, NUP58, LCORL, OGA, INSIG2, YME1L1, RAD21, RAB8B, HNRNPDL, RAB1A, DDIT4, RBM39, MYH9, BTAF1,
FAM162A, USP37, ELL2, YWHAQ, HNRNPR, PPME1, ESYT2, SF3B2, SUCO, TRA2A, MYOF, SET, MXI1, UBA6, PPP2R2A, ENO1, KIF5B, QKI, TFG, FAM168A, HNRNPA3, TMEM39A, SLC25A36, RAB6A, USP3,
TOP2A, MIMS1, BNIP3L, NCKAP1, NBAS, CLIP4, TAF1D, BZW1, RAD23B, YWHAZ, NAP1L1, DNAJC3, PLOD2, TP53BP1, RNF145, BRWD3, WDR43, SEC23A, TPM3, SUPT5H, COPA, ANXA2, ADAM17, PDIA6, VAPA

Decreased expression (100):
- GAPDH (glyceraldehyde-3-phosphate dehydrogenase)
- FN1 (fibronectin 1)
- MT2A (metallothionein 2A)
- STC1 (stanniocalcin 1)
- NDRG1 (N-myc downstream regulated 1)
- HLA-B (major histocompatibility complex, class I, B)
- SPARC (secreted protein acidic and cysteine rich)
- TMSB10 (thymosin beta 10)
- CD44 (CD44 molecule (IN blood group))
- VIM (vimentin)
- B2M (beta-2-microglobulin)
- FTL (ferritin light chain)
- SERPINE1 (serpin family E member 1)
- PKM (pyruvate kinase M1/2)
- COL1A1 (collagen type I alpha 1 chain)
- NRP1 (neuropilin 1)
- COL6A1 (collagen type VI alpha 1 chain)
- PSD3 (pleckstrin and Sec7 domain containing 3)
- FRMD4A (FERM domain containing 4A)
- EGR1 (early growth response 1)
- NAV1 (neuron navigator 1)
- POTEF (POTE ankyrin domain family member F)
- PALM2AKAP2 (PALM2 and AKAP2 fusion)
- TGFBI (transforming growth factor beta induced)
- VEGFA (vascular endothelial growth factor A)
- IFI6 (interferon alpha inducible protein 6)
- RPL35A (ribosomal protein L35a)
- PTPRG (protein tyrosine phosphatase receptor type G)
- RPLP1 (ribosomal protein lateral stalk subunit P1)
- HLA-A (major histocompatibility complex, class I, A)
- AGAP1 (ArfGAP with GTPase domain, ankyrin repeat and PH domain 1)
- MAGI2 (membrane associated guanylate kinase, WW and PDZ domain containing 2)
- SP100 (SP100 nuclear body protein)
- NPAS2 (neuronal PAS domain protein 2)
- IFITM3 (interferon induced transmembrane protein 3)
- ZBTB38 (zinc finger and BTB domain containing 38)
- TPM1 (tropomyosin 1)
- RPS19 (ribosomal protein S19)
- RAB7A (RAB7A, member RAS oncogene family)
- ZBTB20 (zinc finger and BTB domain containing 20)
- HLA-C (major histocompatibility complex, class I, C)
- ACTG1 (actin gamma 1)
- LOC112694756 (uncharaterized LOC112694756)
- FNDC3B (fibronectin type III domain containing 3B)
- CST3 (cystatin C)
- EIF2AK2 (eukaryotic translation initiation factor 2 alpha kinase 2)
- COL5A1 (collagen type V alpha 1 chain)
- COL6A2 (collagen type VI alpha 2 chain)
- TIMP1 (TIMP metallopeptidase inhibitor 1)
- TFPI2 (tissue factor pathway inhibitor 2)
- FHIT (fragile histidine triad diadenosine triphosphatase)
- APCDD1L (APC down-regulated 1 like)
- GLIS3 (GLIS family zinc finger 3)
- PHLDA1 (pleckstrin homology like domain family A member 1)
- ICAM1 (intercellular adhesion molecule 1)
- DCBLD2 (discoidin, CUB and LCCL domain containing 2)
- FTH1 (ferritin heavy chain 1)
- RPL28 (ribosomal protein L28)
- FOSL1 (FOS like 1, AP-1 transcription factor subunit)
- TPM4 (tropomyosin 4)
- CDH13 (cadherin 13)
- EXT1 (exostosin glycosyltransferase 1)
- IFI16 (interferon gamma inducible protein 16)
- RPS6 (ribosomal protein S6)
- S100A9 (S100 calcium binding protein A9)
- SVIL (supervillin)
- RPS21 (ribosomal protein S21)
- LOXL2 (lysyl oxidase like 2)
- PABPC1 (poly(A) binding protein cytoplasmic 1)
- LGALS1 (galectin 1)
- PFN1 (profilin 1)
- IL1B (interleukin 1 beta)
- MARCKS (myristoylated alanine rich protein kinase C substrate)
- IFI44L (interferon induced protein 44 like)
- LOC102724023 (glutamine amidotransferase class 1 domain containing 3B)
- RPS11 (ribosomal protein S11)
- CDCP1 (CUB domain containing protein 1)
- PARP14 (poly(ADP-ribose) polymerase family member 14)
- PITPNC1 (phosphatidylinositol transfer protein cytoplasmic 1)
- ANGPTL4 (angiopoietin like 4)
- HELZ2 (helicase with zinc finger 2)
- HMGA1 (high mobility group AT-hook 1)
- PPIB (peptidylprolyl isomerase B)
- SH3BGRL3 (SH3 domain binding glutamate rich protein like 3)
- ITPR1 (inositol 1,4,5-trisphosphate receptor type 1)
- PMP22 (peripheral myelin protein 22)
- GBE1 (1,4-alpha-glucan branching enzyme 1)
- RPL31 (ribosomal protein L31)
- HDAC9 (histone deacetylase 9)
- GNAS (GNAS complex locus)
- IMMP2L (inner mitochondrial membrane peptidase subunit 2)
- SMIM44 (small integral membrane protein 44)
- VCL (vinculin)
- ENO2 (enolase 2)
- MMP14 (matrix metallopeptidase 14)
- RPS8 (ribosomal protein S8)
- PLSCR1 (phospholipid scramblase 1)
- EXOC4 (exocyst complex component 4)
- ECE1 (endothelin converting enzyme 1)
- ACTN4 (actinin alpha 4)
